Organism: Homo sapiens
Source: Harmonizome dataset NIBR DRUG-seq U2OS MoA Box Gene Expression Profiles
Set type: drug perturbation
Association: gene-drug perturbation associations by differential expression of gene following drug perturbation
Measurement: gene expression by RNA-seq

Increased expression (20):
- RPS29 (ribosomal protein S29)
- RPS14 (ribosomal protein S14)
- CCT7 (chaperonin containing TCP1 subunit 7)
- NDUFA9 (NADH:ubiquinone oxidoreductase subunit A9)
- RPS21 (ribosomal protein S21)
- PSMB4 (proteasome 20S subunit beta 4)
- RPL38 (ribosomal protein L38)
- LAMTOR4 (late endosomal/lysosomal adaptor, MAPK and MTOR activator 4)
- MLF2 (myeloid leukemia factor 2)
- COX8A (cytochrome c oxidase subunit 8A)
- ZNHIT1 (zinc finger HIT-type containing 1)
- ROMO1 (reactive oxygen species modulator 1)
- RBM8A (RNA binding motif protein 8A)
- UQCR11 (ubiquinol-cytochrome c reductase, complex III subunit XI)
- CA3 (carbonic anhydrase 3)
- RPLP2 (ribosomal protein lateral stalk subunit P2)
- UQCRFS1 (ubiquinol-cytochrome c reductase, Rieske iron-sulfur polypeptide 1)
- MS4A4A (membrane spanning 4-domains A4A)
- FOXP1 (forkhead box P1)
- PRDX5 (peroxiredoxin 5)

Decreased expression (4):
NOP53, MAGED1, NME4, PMEPA1

Gene set: BB-75-YK01_0.1uM
Dose=0.1uM, 4-Phenylmethoxy-6-oxa-1-azabicyclo[3.2.1]octan-7-one (Novartis, 74349553)
Link: https://pubchem.ncbi.nlm.nih.gov/compound/74349553
